acetylsalicylic acid-4428
Homo sapiens, Harmonizome dataset CMAP Signatures of Differentially Expressed Genes for Small Molecules

Set type: small molecule perturbation
Association: gene-small molecule associations by differential expression of gene following small molecule perturbation
Measurement: gene expression by microarray

Increased expression (98):
- ACE2 (angiotensin converting enzyme 2)
- ACTN2 (actinin alpha 2)
- ADGRA2 (adhesion G protein-coupled receptor A2)
- AGTR1 (angiotensin II receptor type 1)
- APOL3 (apolipoprotein L3)
- ARID4B (AT-rich interaction domain 4B)
- ARSA (arylsulfatase A)
- ARVCF (ARVCF delta catenin family member)
- BEGAIN (brain enriched guanylate kinase associated)
- CACFD1 (calcium channel flower domain containing 1)
- CASS4 (Cas scaffold protein family member 4)
- CCL19 (C-C motif chemokine ligand 19)
- CCT8 (chaperonin containing TCP1 subunit 8)
- CDON (cell adhesion associated, oncogene regulated)
- CEP41 (centrosomal protein 41)
- CHAT (choline O-acetyltransferase)
- CILP (cartilage intermediate layer protein)
- CLTCL1 (clathrin heavy chain like 1)
- CNOT9 (CCR4-NOT transcription complex subunit 9)
- CPZ (carboxypeptidase Z)
- CYP2A7 (cytochrome P450 family 2 subfamily A member 7)
- DCAF1 (DDB1 and CUL4 associated factor 1)
- DDR1-DT (DDR1 divergent transcript)
- DHRS12 (dehydrogenase/reductase 12)
- DKFZP434C153
- DLC1 (DLC1 Rho GTPase activating protein)
- DNAJB9 (DnaJ heat shock protein family (Hsp40) member B9)
- DOK3 (docking protein 3)
- DPYSL4 (dihydropyrimidinase like 4)
- DTX3 (deltex E3 ubiquitin ligase 3)
- ENG (endoglin)
- EYA4 (EYA transcriptional coactivator and phosphatase 4)
- FABP7 (fatty acid binding protein 7)
- FGF3 (fibroblast growth factor 3)
- FGF4 (fibroblast growth factor 4)
- FLT3LG (fms related receptor tyrosine kinase 3 ligand)
- GLI2 (GLI family zinc finger 2)
- GNPTAB (N-acetylglucosamine-1-phosphate transferase subunits alpha and beta)
- GPATCH4 (G-patch domain containing 4 (gene/pseudogene))
- GRIP2 (glutamate receptor interacting protein 2)
- GRK5 (G protein-coupled receptor kinase 5)
- GRM6 (glutamate metabotropic receptor 6)
- H4C6 (H4 clustered histone 6)
- HAO2 (hydroxyacid oxidase 2)
- HOXC11 (homeobox C11)
- HP (haptoglobin)
- ICA1 (islet cell autoantigen 1)
- ICAM1 (intercellular adhesion molecule 1)
- IL1R1 (interleukin 1 receptor type 1)
- IRF8 (interferon regulatory factor 8)
- KERA (keratocan)
- KIF1A (kinesin family member 1A)
- KIF1C (kinesin family member 1C)
- KLF13 (KLF transcription factor 13)
- LDAH (lipid droplet associated hydrolase)
- LHB (luteinizing hormone subunit beta)
- MAGEA5P (MAGE family member A5, pseudogene)
- MAP2K7 (mitogen-activated protein kinase kinase 7)
- MCF2L (MCF.2 cell line derived transforming sequence like)
- MEGF8 (multiple EGF like domains 8)
- NDNF (neuron derived neurotrophic factor)
- NFATC1 (nuclear factor of activated T cells 1)
- OAZ3 (ornithine decarboxylase antizyme 3)
- PAPPA2 (pappalysin 2)
- PCSK6 (proprotein convertase subtilisin/kexin type 6)
- PDE4DIP (phosphodiesterase 4D interacting protein)
- PDLIM5 (PDZ and LIM domain 5)
- PICALM (phosphatidylinositol binding clathrin assembly protein)
- PIERCE1 (piercer of microtubule wall 1)
- PPP5C (protein phosphatase 5 catalytic subunit)
- PRF1 (perforin 1)
- PTGIS (prostaglandin I2 synthase)
- RAB36 (RAB36, member RAS oncogene family)
- RAB6A (RAB6A, member RAS oncogene family)
- RASGRF1 (Ras protein specific guanine nucleotide releasing factor 1)
- RIN3 (Ras and Rab interactor 3)
- SAP30 (Sin3A associated protein 30)
- SIRPA (signal regulatory protein alpha)
- SLC44A1 (solute carrier family 44 member 1)
- SLC5A2 (solute carrier family 5 member 2)
- SLIT1 (slit guidance ligand 1)
- SMPD2 (sphingomyelin phosphodiesterase 2)
- SNPH (syntaphilin)
- SOX10 (SRY-box transcription factor 10)
- SOX2 (SRY-box transcription factor 2)
- SRCAP (Snf2 related CREBBP activator protein)
- STAT5A (signal transducer and activator of transcription 5A)
- TAOK1 (TAO kinase 1)
- TECPR2 (tectonin beta-propeller repeat containing 2)
- TEF (TEF transcription factor, PAR bZIP family member)
- TRD (T cell receptor delta locus)
- TRIM10 (tripartite motif containing 10)
- TRO (trophinin)
- TRPV4 (transient receptor potential cation channel subfamily V member 4)
- VAMP5 (vesicle associated membrane protein 5)
- VCX2 (variable charge X-linked 2)
- WNT8B (Wnt family member 8B)
- ZNF518A (zinc finger protein 518A)

Decreased expression (100):
- ALPK1 (alpha kinase 1)
- ANKH (ANKH inorganic pyrophosphate transport regulator)
- ANXA2P1 (annexin A2 pseudogene 1)
- ARHGAP24 (Rho GTPase activating protein 24)
- ARID3A (AT-rich interaction domain 3A)
- BCL11B (BCL11 transcription factor B)
- BEX1 (brain expressed X-linked 1)
- BMP4 (bone morphogenetic protein 4)
- BMPR1B (bone morphogenetic protein receptor type 1B)
- CCP110 (centriolar coiled-coil protein 110)
- CCT6B (chaperonin containing TCP1 subunit 6B)
- CFAP45 (cilia and flagella associated protein 45)
- CLCN6 (Cl-/H+ antiporter 6)
- CNNM1 (cyclin and CBS domain divalent metal cation transport mediator 1)
- CPAP (centrosome assembly and centriole elongation protein)
- CWF19L1 (CWF19 like cell cycle control factor 1)
- DHX8 (DEAH-box helicase 8)
- DLK2 (delta like non-canonical Notch ligand 2)
- DNAJC28 (DnaJ heat shock protein family (Hsp40) member C28)
- DNM3 (dynamin 3)
- DTX2 (deltex E3 ubiquitin ligase 2)
- EDIL3 (EGF like and discoidin domains 3)
- FARP2 (FERM, ARH/RhoGEF and pleckstrin domain protein 2)
- FBRS (fibrosin)
- FBXL15 (F-box and leucine rich repeat protein 15)
- FKBP5 (FKBP prolyl isomerase 5)
- FRS2 (fibroblast growth factor receptor substrate 2)
- GABPA (GA binding protein transcription factor subunit alpha)
- GNG3 (G protein subunit gamma 3)
- GPRIN2 (G protein regulated inducer of neurite outgrowth 2)
- GRTP1 (growth hormone regulated TBC protein 1)
- GTF2A1 (general transcription factor IIA subunit 1)
- H2AC15 (H2A clustered histone 15)
- H2BC15 (H2B clustered histone 15)
- H4C3 (H4 clustered histone 3)
- HDAC11 (histone deacetylase 11)
- HERC3 (HECT and RLD domain containing E3 ubiquitin protein ligase 3)
- HOXA7 (homeobox A7)
- HOXC5 (homeobox C5)
- HSPA1L (heat shock protein family A (Hsp70) member 1 like)
- IL12RB1 (interleukin 12 receptor subunit beta 1)
- IQSEC2 (IQ motif and Sec7 domain ArfGEF 2)
- IRAK4 (interleukin 1 receptor associated kinase 4)
- KBTBD11 (kelch repeat and BTB domain containing 11)
- KCTD17 (potassium channel tetramerization domain containing 17)
- KLK7 (kallikrein related peptidase 7)
- LINC00597 (long independently transcribed non-coding RNA 597)
- LMTK1 (lemur tail kinase 1)
- MGP (matrix Gla protein)
- MICAL1 (microtubule associated monooxygenase, calponin and LIM domain containing 1)
- MILR1 (mast cell immunoglobulin like receptor 1)
- MLC1 (modulator of VRAC current 1)
- MN1 (MN1 proto-oncogene, transcriptional regulator)
- MOCS1 (molybdenum cofactor synthesis 1)
- MT1M (metallothionein 1M)
- MTA2 (metastasis associated 1 family member 2)
- MTCP1 (mature T cell proliferation 1)
- MVD (mevalonate diphosphate decarboxylase)
- NCALD (neurocalcin delta)
- NFKBIB (NFKB inhibitor beta)
- NPR2 (natriuretic peptide receptor 2)
- OR2B6 (olfactory receptor family 2 subfamily B member 6)
- OSR2 (odd-skipped related transciption factor 2)
- PHC1 (polyhomeotic homolog 1)
- PRAMEF11 (PRAME family member 11)
- RAB3IL1 (RAB3A interacting protein like 1)
- RASSF8 (Ras association domain family member 8)
- RNPEPL1 (arginyl aminopeptidase like 1)
- SELL (selectin L)
- SEMA4A (semaphorin 4A)
- SLC12A8 (solute carrier family 12 member 8)
- SLC22A14 (solute carrier family 22 member 14)
- SLC34A2 (solute carrier family 34 member 2)
- SLC46A3 (solute carrier family 46 member 3)
- SLITRK5 (SLIT and NTRK like family member 5)
- SMO (smoothened, frizzled class receptor)
- SOSTDC1 (sclerostin domain containing 1)
- SPATA2L (spermatogenesis associated 2 like)
- SPTBN2 (spectrin beta, non-erythrocytic 2)
- SPTLC3 (serine palmitoyltransferase long chain base subunit 3)
- SRD5A3 (steroid 5 alpha-reductase 3)
- ST6GALNAC2 (ST6 N-acetylgalactosaminide alpha-2,6-sialyltransferase 2)
- SYT17 (synaptotagmin 17)
- TH (tyrosine hydroxylase)
- TMBIM1 (transmembrane BAX inhibitor motif containing 1)
- TMEM53 (transmembrane protein 53)
- TRAF5 (TNF receptor associated factor 5)
- TTLL7 (tubulin tyrosine ligase like 7)
- TUBA3D (tubulin alpha 3d)
- UBTD1 (ubiquitin domain containing 1)
- UNC93B1 (unc-93B1 regulator of TLR signaling)
- VPS33A (VPS33A core subunit of CORVET and HOPS complexes)
- WNT16 (Wnt family member 16)
- ZNF222 (zinc finger protein 222)
- ZNF280B (zinc finger protein 280B)
- ZNF573 (zinc finger protein 573)
- ZNF639 (zinc finger protein 639)
- ZNF667 (zinc finger protein 667)
- ZNF747 (zinc finger protein 747)
- ZSCAN2 (zinc finger and SCAN domain containing 2)
